Organism: Homo sapiens
Source: Harmonizome dataset Tahoe Therapeutics Tahoe 100M Perturbation Atlas
Set type: drug perturbation
Association: gene-drug perturbation associations by differential expression of gene following drug perturbation
Measurement: gene expression by RNA-seq

Increased expression (100):
- MT2A (metallothionein 2A)
- VIM (vimentin)
- TIMP3 (TIMP metallopeptidase inhibitor 3)
- CXCL8 (C-X-C motif chemokine ligand 8)
- SPARC (secreted protein acidic and cysteine rich)
- B2M (beta-2-microglobulin)
- ENO1 (enolase 1)
- TGFBI (transforming growth factor beta induced)
- NRXN3 (neurexin 3)
- STC1 (stanniocalcin 1)
- IGFBP3 (insulin like growth factor binding protein 3)
- FTH1 (ferritin heavy chain 1)
- TOP2A (DNA topoisomerase II alpha)
- POTEF (POTE ankyrin domain family member F)
- PRSS23 (serine protease 23)
- IL6 (interleukin 6)
- HSP90AA1 (heat shock protein 90 alpha family class A member 1)
- FTL (ferritin light chain)
- P4HB (prolyl 4-hydroxylase subunit beta)
- CDH13 (cadherin 13)
- VEGFA (vascular endothelial growth factor A)
- GBE1 (1,4-alpha-glucan branching enzyme 1)
- LDHA (lactate dehydrogenase A)
- ERRFI1 (ERBB receptor feedback inhibitor 1)
- LGALS1 (galectin 1)
- PLOD2 (procollagen-lysine,2-oxoglutarate 5-dioxygenase 2)
- PDIA3 (protein disulfide isomerase family A member 3)
- PRKCA (protein kinase C alpha)
- HLA-B (major histocompatibility complex, class I, B)
- ZCCHC7 (zinc finger CCHC-type containing 7)
- SRRM2 (serine/arginine repetitive matrix 2)
- FBXL7 (F-box and leucine rich repeat protein 7)
- ARL6IP1 (ARL6 interacting reticulophagy regulator 1)
- HSP90B1 (heat shock protein 90 beta family member 1)
- TMSB10 (thymosin beta 10)
- CALU (calumenin)
- KCNMA1 (potassium calcium-activated channel subfamily M alpha 1)
- TFPI (tissue factor pathway inhibitor)
- GFPT1 (glutamine--fructose-6-phosphate transaminase 1)
- KYNU (kynureninase)
- RAD51B (RAD51 paralog B)
- EXOC6B (exocyst complex component 6B)
- PRELID2 (PRELI domain containing 2)
- PHLDA1 (pleckstrin homology like domain family A member 1)
- DPYD (dihydropyrimidine dehydrogenase)
- CALM1 (calmodulin 1)
- TTC3 (tetratricopeptide repeat domain 3)
- HLA-A (major histocompatibility complex, class I, A)
- HMGA2 (high mobility group AT-hook 2)
- ZBTB20 (zinc finger and BTB domain containing 20)
- ANKHD1 (ankyrin repeat and KH domain containing 1)
- PTPN12 (protein tyrosine phosphatase non-receptor type 12)
- LIMS1 (LIM zinc finger domain containing 1)
- MED13L (mediator complex subunit 13L)
- FLNA (filamin A)
- GLIS3 (GLIS family zinc finger 3)
- ACTN1 (actinin alpha 1)
- MORF4L2 (mortality factor 4 like 2)
- EGR1 (early growth response 1)
- AGAP1 (ArfGAP with GTPase domain, ankyrin repeat and PH domain 1)
- WNT5A (Wnt family member 5A)
- MAP1B (microtubule associated protein 1B)
- ZSWIM6 (zinc finger SWIM-type containing 6)
- LRRFIP1 (LRR binding FLII interacting protein 1)
- AFF3 (ALF transcription elongation factor 3)
- PTGS2 (prostaglandin-endoperoxide synthase 2)
- SRSF11 (serine and arginine rich splicing factor 11)
- IGFBP5 (insulin like growth factor binding protein 5)
- RPL37A (ribosomal protein L37a)
- TIMP2 (TIMP metallopeptidase inhibitor 2)
- VDAC1 (voltage dependent anion channel 1)
- CCNI (cyclin I)
- COL6A1 (collagen type VI alpha 1 chain)
- DARS1 (aspartyl-tRNA synthetase 1)
- COPB1 (coat protein complex I subunit beta 1)
- CENPF (centromere protein F)
- ITGB1 (integrin subunit beta 1)
- PDIA6 (protein disulfide isomerase family A member 6)
- MACF1 (microtubule actin crosslinking factor 1)
- RAPGEF6 (Rap guanine nucleotide exchange factor 6)
- PRR11 (proline rich 11)
- DDIT4 (DNA damage inducible transcript 4)
- RPS8 (ribosomal protein S8)
- MKI67 (marker of proliferation Ki-67)
- VPS13B (vacuolar protein sorting 13 homolog B)
- TFPI2 (tissue factor pathway inhibitor 2)
- IKBIP (IKBKB interacting protein)
- BACE2 (beta-secretase 2)
- MYH9 (myosin heavy chain 9)
- LOC102724023 (glutamine amidotransferase class 1 domain containing 3B)
- PTN (pleiotrophin)
- FOSL1 (FOS like 1, AP-1 transcription factor subunit)
- TMEM165 (transmembrane protein 165)
- RACK1 (receptor for activated C kinase 1)
- TM9SF4 (transmembrane 9 superfamily member 4)
- NAV1 (neuron navigator 1)
- DPYSL2 (dihydropyrimidinase like 2)
- TBCA (tubulin folding cofactor A)
- F3 (coagulation factor III, tissue factor)
- NFAT5 (nuclear factor of activated T cells 5)

Decreased expression (100):
COL6A3, TRIO, ELL2, CADM1, RBM39, HYCC1, ERO1A, FN1, TRA2A, NDRG1, KMT2C, PTMA, COL7A1, MATR3, SLC4A7, TMEM263, GARS1, SUCO, RRBP1, TPR, UBE2H, OGA, SCAF11, FSCN1, DPY19L1,
FHIP1A, GPCPD1, UBE3C, ANXA5, ABCA1, NAMPT, USP9X, SRPK2, PPP6R3, SERF2, WAC, APLP2, SERPINE1, DCBLD2, SCD, ITPR2, RPS6KC1, BTN3A3, ARRDC3, FNDC3A, ZHX3, RPLP1, KCTD9, CTNND1, RPL36A,
KIF13A, GPC6, HIP1, ETS1, COL5A2, TANC2, EPS8, MAP4, SDC4, GALNT2, PXMP2, AOPEP, ERBIN, BRWD3, KDM3A, ANKRD33B, HNRNPDL, OSMR, GLS2, LAMC1, PTPN1, XPO1, WWTR1, IFRD1, CLIP2,
DDX46, B4GALT5, PUM1, SAMD4A, MON2, IQGAP1, HIBADH, TOP2B, MYOF, FNBP4, AVL9, FOXJ3, RTN4, CLINT1, ITM2B, RBM33, TBL1XR1, PPP2CA, ZNF292, SNX13, SENP5, TNNC1, RPL3, NKD1, ALCAM

Set: Trifluridine_SW 1088
Trifluridine perturbation in SW 1088 cell line (Tahoe Therapeutics)
